CPC004 VCAP 6H-bromocriptine mesylate-10.0
Homo sapiens, Enrichr library LINCS L1000 Chem Pert

Set type: genes differentially expressed after treatment with a drug or compound
Resource: https://clue.io/

Up-regulated or higher (30):
GRIN1, CIB2, ADAP1, RAB11B, SLC25A46, CHAT, NMT1, DAG1, ARHGAP25, CCDC22, CIAO1, JPT2, EPB41L1, F3, NTRK2, ASAP3, ASH1L, AMACR, CASP6, BRCA2, CASP10, APOBR, ASPN, ACTB, GYPA,
DSG2, C5, CD207, CIRBP, CCL5

Down-regulated or lower (15):
- CDC42 (cell division cycle 42)
- DTNB (dystrobrevin beta)
- YME1L1 (YME1 like 1 ATPase)
- KAT7 (lysine acetyltransferase 7)
- BICD2 (BICD cargo adaptor 2)
- PGRMC1 (progesterone receptor membrane component 1)
- CTSL (cathepsin L)
- HNRNPL (heterogeneous nuclear ribonucleoprotein L)
- KDM6A (lysine demethylase 6A)
- PUF60 (poly(U) binding splicing factor 60)
- DPT (dermatopontin)
- CAD (carbamoyl-phosphate synthetase 2, aspartate transcarbamylase, and dihydroorotase)
- KIF18B (kinesin family member 18B)
- ARFIP2 (ARF interacting protein 2)
- TAFAZZIN (tafazzin, phospholipid-lysophospholipid transacylase)
